Organism: Mus musculus
Source: Enrichr library Ligand Perturbations from GEO
Set type: genes differentially expressed after treatment with a ligand
Resource: http://www.ncbi.nlm.nih.gov/geo/

Up-regulated or higher (278):
Rab5if, Atp5mj, Selenoh, Acaa2, Acly, Acsl5, Acta1, Acta2, Actb, Actc1, Actg2, Agr2, Ahcy, Aifm1, Akr1a1, Aldh1a1, Aldh1a7, Aldh7a1, Anln, Apof, Arf1, Arf4, Atp5mk, Atp5po, AU040320,
B2m, Banf1, Bpgm, Bsg, Bud31, Calm1, Ccna2, Ccnb1, Ccnb2, Cd52, Cdc20, Cdk1, Cdo1, Cfl1, Cited2, Ckap2, Ckb, Cks1b, Cks2, Clptm1l, Cnih1, Cnn1, Col15a1, Col1a1, Col1a2,
Col3a1, Col5a2, Col6a3, Copa, Copb2, Cope, Cox5b, Cox6a1, Cox7a2, Cox7c, Creld2, Crip1, Csrp1, Cyb5b, Mydgf, Dap, Dbi, Ddost, Defb1, Dmpk, Dnajb11, Dnajc10, Dnajc3, Dscaml1, Dynll1,
Ect2, Eef1a1, Eif3d, Eif3g, Eif4a3, Elob, Erh, Erp29, Erp44, Ewsr1, Fam3d, Fcgbp, Fdps, Fkbp11, Fkbp2, Fkbp5, Fuca1, Fxyd3, Gars1, Glrx3, Gm10221, Gm11847, Ncoa4-ps, Gorasp2, Gpx3,
Gspt1, Gstm2, Gstp1, Gusb, H1f10, H2-Q10, H2ac6, H2ax, H2az1, H2az2, Hdlbp, Hint1, Hmgn1, Hmgn2-ps1, Hoxb13, Hsp90aa1, Hsp90ab1, Hsp90b1, Hspa5, Hspd1, Idi1, Ifi30, Itpk1, Jtb, Jund,
Kdelr1, Kdelr3, Kif20a, Kif22, Kpna2, Krtcap2, Lcn2, Ldha, Lgals1, LOC67527, Lrrc59, Lsm4, Ly6c1, Ly6a, Mad2l1, Maged1, Man1a, Man2a1, Manf, Mat2a, Mcm7, Mdh2, Mki67, Mme, Mmp7,
Morf4l2, Mrpl18, Mrps12, Mrps21, Msmb, Msrb1, Mt1, Mt2, Mthfd2, Mylk, Nans, Ncdn, Ndufa7, Ndufb11, Ndufb5, Ndufc1, Ndufs5, Ndufs6, Nelfe, Nhp2, Nkx3-1, Nucb1, Nucb2, Nucleolin, Ostc,
Pbsn, Pcna, Pdia3, Pdia4, Pdia6, Pgam1, Pgap2, Pgk1, Phyh, Pla2g12a, Plac8, Plk3, Plp2, Polr2l, Ppa1, Ppia, Ppib, Prc1, Prdx1, Prdx4, Prdx6, Prdx6b, Psat1, Psmb2, Psmb3,
Psmd5, Rad21, Ran, Rbbp7, Rcn1, Rcn2, Rnasek, Rnf149, Rpl13a, Rpl41, Rplp0, Rpn1, Rpn2, Rps26, Sbp, Scd1, Sec13, Sec61a1, Sec61b, Sec61g, Selenof, Serp1, Serpine2, Serpinh1, Sfxn1,
Skp1, Slc22a1, Slc35b1, Slc39a7, Slc7a5, Smc4, Smdt1, Smim1, Snrpb, Sparc, Sprr2a1, Sptssa, Sqle, Srm, Srsf2, Srsf9, Ssr2, Ssr3, Stat5a, Stmn1, Surf4, Semg1, Svs4, Svs5, Taf10,
Tagln, Tceal9, Tcf19, Tk1, Tkt, Tmed2, Tmem147, Tmem14c, Tmem97, Top2a, Tpm1, Tpm4, Tram1, Trappc1, Trim28, Tst, Tuba1a, Tuba1b, Tuba1c, Tubb5, Txn1, Uhrf1, Uqcr11, Uqcrc1, Uqcrc2,
Uqcrq, Wars1, Ywhaz

Down-regulated or lower (322):
Stmp1 Epb41l4aos Abca1 Abcc3 Acadm Acss1 Actn4 Add1 Adipoq Ahnak Ahr Alcam Aldoa Alox12 Amot Anpep Anxa2 Anxa4 Anxa5 Ap3d1 Aplp2 Apod Apoe App Ar
Atp2a1 Atp6v1g1 Basp1 Bglap3 Bri3 Btf3 Btg1 Btg2 C1qa C1qc C3 C4a Ca3 Cadps Capn5 Ca8 Ccl21a Ccnl2 Cct4 Cd14 Cd164 Cd24a Cd59a Cd63 Cd74
Cd9 Cd99 Ceacam1 Cebpa Ces1d Cfd Chchd10 Chpt1 Cirbp Cldn4 Clic1 Clk1 Clu Cog6 Cox6a2 Cox7a2l Cpe Csde1 Cst3 Ctdsp2 Ctnnb1 Ctsh Ctsl Ctss Cxcl5
Cyb5a Cyb5r3 Cyba Cyp2f2 Cyp4v3 Dazap2 Dbp Dcn Ddah2 Ddr1 Ddx17 Ddx5 Degs1 Dhrs3 Dsp Eef1d Efnb2 Eid1 Eif3m Eif4a2 Eif5 Elf5 Emp1 Epcam Ephx1
Ets2 Ezh1 F11r Fbp1 Foxa1 Fth1 Fxyd1 Gabarapl1 Gas5 Gas6 Gata3 Gm15772 GM19491 GM19558 GM20341 Ftl1-ps2 Gm3724 Rpl27a-ps4 Gm6570 Gnai2 Grb7 Gsk3a Gsn Gstm1 Gstt1
H19 H2-Aa H2-Ab1 H2-D1 H2-Eb1 H2-K2 H2-Q2 H2-Q7 H3f3a H3f3b Hba-a1 Hba-a2 Hbb-b1 Hgs Higd2a H3c14 Hk1 Hopx Hspa1a Idh1 Ier2 Ifi27 Ifitm3 Igfbp3 Igfbp6
Igkc Igkv6-23 Il10rb Inmt Irf9 Isca1 Itm2b Itm2c Kdm3a Kitl Klf6 Kmt2e Krt18 Krt19 Krt8 Lamp2 Laptm4a Lats2 Ldaf1 Lgals3 Lgals3bp Lima1 Lmo4 Lmo7 LOC674800
Lpp Lrrc58 Lsm14a Ltbp4 Lum Lyz2 Maf1 Man2b1 Map1lc3b Marchf6 Marchf7 Marcks Mbnl1 Mef2d Mgp Mgst1 Mllt3 Morf4l1 Mrpl23 Mthfs Myh4 Myl12a Nav2 Nbl1 Ndrg1
Ndufa6 Nfib Nfkb1 Ca2 Numa1 Nupr1 Prol1 Ormdl3 Osbpl5 Pabpc1 Paip2 Pcbp2 Pdzk1ip1 Pfkm Pglyrp1 Pigr Pisd Pkp4 Plec Plet1 Plpp3 Pnliprp1 Ppp1cb Ppp2r5a Prkar1a
Prnp Psap Psmb10 Psmb8 Ptgr1 Ptp4a2 Ptprf Pttg1ip Pum2 Pygm Rab18 Rabac1 Rela Rere Retreg1 Rin2 Rnaset2a Rnf10 Rnf11 Rnf145 Rnf167 Rpl10a Rpl21 Rpl36 Rpl37
Rpl7 Rps10 Rps15a Rps16-ps2 Rps17 Rps19 Rps23 Rps27a Rps27rt Rps3 Rps3a1 Rps5 Rps6 Rps7 Rsrp1 Rtn4 S100a11 Sat1 Sbds Scgb1b27 Scn1b Serping1 Sh3bgrl Shisa5 Shroom3
Slc25a36 Slc39a4 Slc39a8 Slc44a1 Smpdl3a Snx6 Sparcl1 Spg21 Spint1 Sprr1a Sptbn1 Sqstm1 Srsf5 Sumo1 Sun2 Svil Tacstd2 Tax1bp1 Tcf12 Tcf21 Tef Tgif1 Thbs1 Thy1 Timp3
Tmem123 Tmem176a Tmem176b Tmem45a Tmsb4x Tprg1l Tspo Txnip Ubc Ube2r2 Ugt1a10 Use1 Vopp1 Vps41 Xbp1 Ypel3 Zfand5 Zfand6 Zfp36l1 Zfp960 Zmynd11 Zwint

Gene set: testosterone_mouse_prostate (following castration)_GDS2562_ligand:54
Study: GDS2562
